Organism: Homo sapiens
Source: Enrichr library LINCS L1000 Chem Pert
Set type: genes differentially expressed after treatment with a drug or compound
Resource: https://clue.io/

Up-regulated or higher (75):
- AGL (amylo-alpha-1,6-glucosidase and 4-alpha-glucanotransferase)
- HLTF (helicase like transcription factor)
- AKAP9 (A-kinase anchoring protein 9)
- GH1 (growth hormone 1)
- PAX8 (paired box 8)
- ASAH1 (N-acylsphingosine amidohydrolase 1)
- MBNL2 (muscleblind like splicing regulator 2)
- CYLD (CYLD lysine 63 deubiquitinase)
- SLC14A2 (solute carrier family 14 member 2)
- PTK2B (protein tyrosine kinase 2 beta)
- ARHGAP25 (Rho GTPase activating protein 25)
- AMZ2 (archaelysin family metallopeptidase 2)
- HEBP1 (heme binding protein 1)
- BBIP1 (BBSome interacting protein 1)
- CCR3 (C-C motif chemokine receptor 3)
- ADCY2 (adenylate cyclase 2)
- JPT2 (Jupiter microtubule associated homolog 2)
- SLC27A3 (solute carrier family 27 member 3)
- HLF (HLF transcription factor, PAR bZIP family member)
- CSHL1 (chorionic somatomammotropin hormone like 1)
- DCTD (dCMP deaminase)
- SH3BP5 (SH3 domain binding protein 5)
- EPOR (erythropoietin receptor)
- ZC3H7B (zinc finger CCCH-type containing 7B)
- C2CD5 (C2 calcium dependent domain containing 5)
- LOXL1 (lysyl oxidase like 1)
- SIRT3 (sirtuin 3)
- CAP2 (cyclase associated actin cytoskeleton regulatory protein 2)
- ASRGL1 (asparaginase and isoaspartyl peptidase 1)
- RAB11B (RAB11B, member RAS oncogene family)
- EML4 (EMAP like 4)
- BOP1 (BOP1 ribosomal biogenesis factor)
- RITA1 (RBPJ interacting and tubulin associated 1)
- CCKAR (cholecystokinin A receptor)
- ALDOB (aldolase, fructose-bisphosphate B)
- REEP5 (receptor accessory protein 5)
- CDHR1 (cadherin related family member 1)
- FBXL12 (F-box and leucine rich repeat protein 12)
- AASS (aminoadipate-semialdehyde synthase)
- STIMATE (STIM activating enhancer)
- DPYSL3 (dihydropyrimidinase like 3)
- CRBN (cereblon)
- ALX3 (ALX homeobox 3)
- RNF114 (ring finger protein 114)
- AP3D1 (adaptor related protein complex 3 subunit delta 1)
- APOE (apolipoprotein E)
- LAP3 (leucine aminopeptidase 3)
- ARIH1 (ariadne RBR E3 ubiquitin protein ligase 1)
- CAPRIN1 (cell cycle associated protein 1)
- ERG (ETS transcription factor ERG)
- LYRM1 (LYR motif containing 1)
- DIAPH2-AS1 (DIAPH2 antisense RNA 1)
- TMEM258 (transmembrane protein 258)
- GRID2 (glutamate ionotropic receptor delta type subunit 2)
- ERLIN1 (ER lipid raft associated 1)
- ADAM11 (ADAM metallopeptidase domain 11)
- HOMER2 (homer scaffold protein 2)
- C11ORF48
- B9D2 (B9 domain containing 2)
- AOX1 (aldehyde oxidase 1)
- BAHCC1 (BAH domain and coiled-coil containing 1)
- BTN3A3 (butyrophilin subfamily 3 member A3)
- SMNDC1 (survival motor neuron domain containing 1)
- CEP76 (centrosomal protein 76)
- CREB1 (cAMP responsive element binding protein 1)
- APC2 (APC regulator of Wnt signaling pathway 2)
- ATP6V1E1 (ATPase H+ transporting V1 subunit E1)
- ASPH (aspartate beta-hydroxylase)
- DMWD (DM1 locus, WD repeat containing)
- KLHL21 (kelch like family member 21)
- ADH5 (alcohol dehydrogenase 5 (class III), chi polypeptide)
- FGF5 (fibroblast growth factor 5)
- GPC1 (glypican 1)
- MELK (maternal embryonic leucine zipper kinase)
- CCL25 (C-C motif chemokine ligand 25)

Down-regulated or lower (36):
ARHGAP26, ARID5B, RNF19A, YRDC, TAF6, DBP, CD164, ANO10, CLINT1, DPM3, IL12A, SEC61A2, IKBKE, DNAJB1, PPP1R14D, COPS8, NPAS2, LEPR, SUB1, ATP8B2, CTTN, HBS1L, CWH43, CTNNA1, TNFRSF25,
CPNE6, ZNF451, EIF4B, CDC42, SNTB2, PLCB3, FERMT2, NRSN2, NAV2, P2RY2, AIF1

Gene list: CPC020 MCF7 6H-BRD-A25088322-10.0
